Mirna-30E-5P Innate Immunity Viral GSE130005 2
Homo sapiens, Enrichr library RNAseq Automatic GEO Signatures Human

Study: GSE130005
Set type: genes differentially expressed between conditions of a GEO RNA-seq study

Up-regulated or higher (250):
UBE2L6 TRIM38 EIF2AK2 HIP1R TRIM21 PARP12 PLPP3 NUB1 TRIM14 FOSL2 NECTIN2 DTX3L CD274 SLC12A7 NBN PCDHAC2 TRIM69 EHD4 OASL ETV6 CSF1 CD38 NUP50 FZD4 BAZ1A
IFITM3 GNB4 CIMAP1B ZC3H12C TLE4 ZFYVE26 CYLD USP18 ENTREP3 NRG1 IFI35 RUBCN SERPINB9 BTC APOBEC3F KLF6 RNF19B PARP10 PPIF SP140L DNAJA1 PCGF5 RP2 CEACAM1 IRAK2
PML ZC3HAV1 PLEKHA4 PSMF1 IFIT2 IFI44 FUT4 TRAFD1 TGM2 TMEM62 RAB8B CD68 HLA-B BCO1 LIFR FAM135A EGR1 NFKB2 LAP3 MAP3K14 PNPT1 SP100 C1S MASTL WHAMM
PHACTR4 IFITM1 SERPINE1 IRF1 BTN3A1 TAP2 PPM1K CASP1 NFE2L3 RNF114 B3GNT2 SLC6A9 TMEM229B CNP COL4A1 ZC3H12A ERAP2 STAT1 IFI16 BATF2 ATP10A PPP1R15A TNFSF10 OPTN WARS1
SAMD9L DDX60 GTPBP1 HERC6 NOCT APOL3 IFIT1 FST RAET1L C6orf62 IRF9 TDRD7 SAMD9 RSAD2 IKBKE SFRP1 SPATS2L MXD1 MCL1 ERAP1 LGMN OAS3 IL18BP CTNNBL1 ABCD1
CMTR1 LAMP3 IFIT5 FOSL1 HLA-C TMEM109 CMPK2 ZNFX1 KLF4 RASGRP3 BCL2L13 IFI30 TNFAIP3 ADAR ETS2 SHFL PI4K2B BIRC3 RCAN1 IRF2 TLR3 DDX60L BMAL2 LRIG3 IFIT3
HELZ2 JAK2 SIX1 NLRC5 C1R GBP1 TMEM140 SH3KBP1 SLC25A28 PLSCR1 DHX58 OAS1 GCH1 BTN3A3 TRIM25 GBP4 HLA-E LIPA APOL2 EIF3CL SP110 NCOA7 IFI6 CH25H OR52K3P
OAS2 ANKRD33B PLAAT4 RHBDF2 GBP3 APOL6 TRIM22 XAF1 ISG20 NUDCD1 PSMB8 ABCA1 SAMHD1 FRS2 FAM111A CXCL2 ADGRE1 NUAK2 MDGA1 ZFP36 IFITM2 MLKL BLZF1 GPR180 FAS
CXCL3 FYTTD1 CDK18 TRIM5 IFI44L HERC5 PRKD2 CARINH TRIM26 PHF11 NKX3-1 TAP1 MYD88 CASP7 STAT2 SQOR APOL1 PARP9 ARL5B IFIH1 IL4I1 GATA3 LGALS3BP FMR1 MOV10
LGALS9 PIK3R3 TRANK1 UBA7 AMOTL2 NT5C3A HEG1 USP42 WASHC4 THEMIS2 MAP3K8 ETV3 SNPH S1PR3 PARP14 RBMS2 TAPBP NFKBIA AIDA PMAIP1 MX2 CTSS RIGI HLA-F AP5B1

Down-regulated or lower (250):
ADSS1, CEACAM5, ACSS2, SLC29A4, B3GALT5, JAG2, STN1, STEAP3, AQP3, PDLIM5, CLIP3, RP11-392E22.9, SLC67A1, GRB14, IRF2BP2, SEC14L4, ZDHHC8BP, RAB37, BNIP3L, TIPE1, SYBU, PYGB, RBM20, MYO15B, ENTPD2,
AC005077.14, PC, INHBB, GJB1, TUBB4A, NIPAL3, VEGFA, CAPN5, PTCH1, PADI3, NR5A2, KCNK5, PRKCA, FGG, LFNG, TBC1D2, SORL1, CES5AP1, PDK1, PERP, RALGDS, LCN15, PREPL, SH3BP2, EPOR,
ZNRF1, SNTB1, MAPT, AQP7, RAB26, MMP17, KB-1269D1.8, DKK1, ARHGAP33, PIK3IP1, EIF4B, IMPDH2, CD99, CTDSPL, RAB6B, ARL6IP5, ARB2A, ITGB4, GAL3ST1, CMTM4, VASN, RAB40B, SFXN3, CYP2S1, LRRK2,
MYRF, AKAP1, VPS26B, RASGEF1A, BAIAP3, FCGBP, ST6GAL2, FER1L4, CORO2A, ATG16L2, PPL, VAV3, IGFBP1, TUBA1A, PDZD8, TMEM198B, SLC25A29, TTYH3, TNIK, UNC13A, HLA-DMB, FADS1, DNM3, RDH10, CEACAM6,
GPCPD1, ARHGEF37, NDRG1, SH3PXD2A, MUC5B, CAPN12, NOSTRIN, RGPD5, SEMA3B, CA9, MT1X, C1orf116, B4GALNT4, ANK3, ABCA7, LSS, ATP8B1, MEGF6, ALS2CL, ELFN2, ACAP3, PTGFRN, HCN2, TOMM20, RIPK4,
PRODH, SYNGR3, H4C8, CACNA1D, TSHZ1, FOXN3, CEP126, MARCKS, GIPR, RERG, ZNF395, SLC20A1, ALDOC, DNAJC22, LGALS4, SCD, GALNT10, MXI1, CACNB3, TRIB3, SQLE, FDFT1, TOX2, TFPI, NGEF,
TNFRSF10D, NEFL, PLS1, AJM1, EHD2, MLPH, FDPS, PKP2, ABCA3, MSMO1, CNTN1, NEURL1B, MLXIP, FADS2, NEBL, TSC22D3, PAPSS2, DHCR7, FAM171A1, P4HA2, PLEKHH2, PPP1R3E, TPD52L1, WDR54, PPP1R3C,
RNASE4, HR, PDGFA, PTPRB, SCARA5, YPEL3, BICDL1, AC007325.2, PADI2, RP11-903H12.5, UPK1B, KAZALD1, SGK2, MTSS2, TMEM184A, CAMK2N1, PTP4A3, LNPK, GPI, SLC6A8, HILPDA, SAPCD2, CAMKK1, ACTR1B, DBP,
KIF12, ITIH5, SLC9D1, ANKRD29, CACNA1H, STC2, UPK1A, MEGF9, KCNH3, HS6ST1, CALCOCO1, ANXA13, MCCC1, SLC29A2, PNPLA3, FHOD1, PNPLA2, SEMA4G, PCSK6, AGR2, ATP8B3, AGFG2, F5, ARRB1, HID1,
VAT1, TPCN1, PALM2AKAP2, GATA2, SLC16A5, ENO2, MAOA, FGL1, EVPL, RAP1GAP, PKD1L2, CDH17, LMNTD2, RAP1GAP2, EFEMP2, GOLGA8N, SDK2, SLC16A7, CCDC183, SEC14L2, ANO8, LIN7A, NDRG4, GM2A, EGLN3
